Organism: Homo sapiens
Source: Enrichr library RNAseq Automatic GEO Signatures Human
Set type: genes differentially expressed between conditions of a GEO RNA-seq study

Up-regulated or higher (250):
ABCC1, FASN, GNA12, DPYSL4, ADAM15, NKX2-1, SH3BP4, CSNK1E, FSCN1, BAZ2A, SEMA6B, DPYSL5, ALDOA, NDUFS8, GIPC1, SLC25A23, LRP3, PRMT2IP, AGRN, ALPL, PPEF2, BTBD2, USP11, CRMP1, PALM,
PLEC, POLD1, ABCA3, ATP8A2, HMGA1, OGDH, ABCA2, CYB5R3, SLC25A29, SREBF2, THSD4, EEF1A2, ITPR3, PRRC2A, GANAB, PACS2, NLGN2, TNRC18, ATP13A2, HNRNPUL1, MRPL12, INPPL1, MDK, FGD1, GRAMD1A,
MDC1, TLE5, CORO7, MYD88, DCXR, ATP1A4, BSG, KIF1A, POLD2, TIMELESS, LSS, TMEM94, MRC2, MLF2, H2BC12L, FBLN1, COL6A1, CARM1, PCBD1, SLC25A39, FAM234A, CEP170B, H4C1, PRPF8, MAP7D1,
SCAP, ISYNA1, CRLF1, PIGS, RIMS4, HSPB1, H3C8, TAB1, DCHS1, TUBB3, INTS1, MFGE8, RPS2, PLXNB2, RPL8, SBK1, FKBP8, CROCC, CCDC85B, UBA1, SIPA1L3, PRKCSH, PFN1, SALL3, H1-10,
PKD1P1, LRP5, SLC2A4RG, C21orf58, SMARCA4, BBLN, VARS1, BANF1, TTYH3, B4GALT2, MYBL2, TECR, CPSF1, SLC38A10, COL18A1, RPLP1, SELENON, POU5F1, PRRC2B, LLGL1, GAA, MAGED1, CCDC124, PELP1, CARMIL2,
SLC25A6, CD276, SRRM2, LRFN4, JUP, H3P6, RPS16, ENO2, GSTP1, RAB1B, LIMK1, COL6A2, SSBP3, CSKMT, ABHD17A, GRN, CDC42EP1, MAZ, PIK3R2, PTPRF, SCAND1, WDR13, ST6GALNAC6, TYK2, CLSTN1,
ATP5F1D, POR, CAPN1, LGALS3BP, TIMM17B, SCRIB, TBCD, LHX2, ATIC, PI4KA, ITPKB, GNB2, ADGRL1, TUBA1A, CTSD, CPNE2, MAST2, GPC1, CSNK1D, ARF5, LRP1, TTC28, EPPK1, TP53I11, H2AX,
CDKN2A, RIMBP3C, ECH1, RPS2P5, PLP2, SREBF1, TXN2, WBP2, KIF26A, SHKBP1, DPP7, NISCH, NUBP2, UBE2S, CACNA2D2, GDI1, PTPRS, PKN1, UBE2I, NUP210, GTF2IRD1, NOTCH3, MTA1, LENG8, TCF3,
SBF1, NID1, FLNB, IRF2BP1, SLC29A4, E2F1, PTOV1, PKMYT1, ADCY1, BAG6, WASF2, CKB, EPHB2, PTMS, TBC1D10B, ARHGEF17, PIEZO1, RAD23A, COX8A, PLLP, MEGF8, SOX12, SEPTIN3, AC005943.2, RPL28,
NDUFA11, TMEM129, EIF3C, ARHGDIA, TAF6, TMEM259, TACC3, NOP53, TKT, ALX4, TRIM28, TLE3, PTPRU, CNP, H4C14, MT-CO2, SACK1H, G6PD, FGFRL1, PLD3, HUWE1, FLNC, CD99, FAM53B, MKNK2

Down-regulated or lower (250):
AASDHPPT, ABCB1, ABCE1, ACP1, AGL, AIMP1, AK6, ANXA1, AP1AR, AP1S2, APPL1, ARL2BP, ARL5A, ARL5B, ARPC3, ASPM, ATP5F1E, ATP5MK, BCAS2, BCAT1, BCCIP, BMI1, BNIP2, C11orf58, C2orf69,
CACYBP, CALM2, CAPZA2, CARNMT1, CASP3, CBX3, CCDC59, CCNB1, CCNC, CD164, CEBPZ, CENPE, CENPK, CEP83, CHD1, CHMP2B, CIAO2A, CIP2A, COMMD8, COPS2, COX16, COX6C, COX7C, CYCS, DARS1,
DCAF13, DCPH1, DCUN1D1, DDX18, DEK, DEPDC1, DNAJB14, DNAJC19, DNTTIP2, DYNLT3, ECT2, EIF1AX, EIF2S2, EIF4E, ELMOD2, EMB, ENY2, ERGIC2, ESF1, ETAA1, EXOSC9, FABP5, FAM111B, FAM199X, FAM204A,
FAR1, FGF23, FGFR1OP2, FIGNL1, FOXN2, GCFC2, GGH, GLS, GMFB, GNAI3, GNB4, GNG10, GNL3, GPBP1, GTF2F2, GTF2H2, GULP1, HAT1, HIGD1A, HMGB1P5, HMMR, HS2ST1, HSP90B1, HSPE1, IKBIP,
ITGA4, ITGB3BP, KIF14, KIF20B, KIF5B, KRR1, KTN1, LARP7, LIN28B, LIN7C, LRRCC1, LSM3, LSM5, MAGOHB, MAN1A1, MAT2B, METAP2, METTL5, MMADHC, MPDZ, MPHOSPH6, MRPL1, MRPL13, MRPL35, MRPL39,
MRPL42, MRPL47, MRPL50, MRPS22, MZT1, N4BP2L2, NACA, NAE1, NBN, NDC80, NDUFA5, NDUFB1, NEK7, NFYB, NIFK, NOC3L, NSA2, ORC4, OSBPL8, OSTC, OTUD6B, PAK1IP1, PARPBP, PCDH9, PCLAF,
PDCD10, PDGFRA, PI4K2B, POLR1F, POMP, PPAT, PPP4R2, PRDX3, PRELID3B, PSMA3, PSMA4, PSMA6, PSMC6, PSMD14, PTAR1, PTS, PUM3, PUS7L, RABGGTB, RAD51AP1, RBM27, RBM34, RBM39, RECQL, RFC3,
RIDA, RO60, RP11-673C5.1, RPA3, RPF2, RPL27, RPL31, RPL34, RPS27L, RRP15, RSL24D1, SCOC, SEC61G, SEPTIN7, SIKE1, SLC25A46, SMARCAD1, SMC2, SMIM30, SNRPB2, SNRPE, SPCS3, SPDL1, SRP9, SSB,
SSR3, STAG2, STARD4, STK26, SVIP, TAF1D, TBC1D23, TEX15, TFAM, THAP5, THOC1, THUMPD1, TLCD4, TM9SF3, TMCO1, TMED5, TMED7, TMEM126B, TMEM167A, TMEM38B, TMEM41B, TMEM70, TMTC3, TMX1, TMX3,
TNPO1, TOMM5, TRMT10C, TRUB1, TVP23B, TWF1, U2SURP, UBA6, UBE2D1, UBE2W, UFM1, UHMK1, USP16, VAMP7, VBP1, VMA21, VTA1, WASHC4, WDR36, ZC3H15, ZMPSTE24, ZNF100, ZNF254, ZNF92, ZWILCH

Gene list: Alteration Folding Transposon Insertion GSE137374 3
Study: GSE137374
